# LJP005 MDAMB231 3H-CGP-60474-1.11

Organism: Homo sapiens
Source: Enrichr library LINCS L1000 Chem Pert
Set type: genes differentially expressed after treatment with a drug or compound
Resource: https://clue.io/

Up-regulated or higher (36):
ABCG1, AKAP12, ASNS, ASRGL1, C1orf115, CDS1, COL3A1, COL4A5, CYFIP2, EPCAM, FBLN5, HLA-DPB1, HLA-DQB1, HOXC10, IFITM1, IFITM3, IGHM, LSR, LTBP1, ME1, MXRA5, NUPR1, PDGFC, PON2, PPFIBP1,
PRDX2, PRKACB, PYCR1, QPRT, RASGRP1, RBP1, SCNN1A, SERPINB6, TNFSF10, TSPAN13, XIST

Down-regulated or lower (87):
- BTG1 (BTG anti-proliferation factor 1)
- MARCKS (myristoylated alanine rich protein kinase C substrate)
- SMAD3 (SMAD family member 3)
- KLHL21 (kelch like family member 21)
- TM4SF1 (transmembrane 4 L six family member 1)
- PLK2 (polo like kinase 2)
- FABP7 (fatty acid binding protein 7)
- ETS2 (ETS proto-oncogene 2, transcription factor)
- TSC22D2 (TSC22 domain family member 2)
- NFIL3 (nuclear factor, interleukin 3 regulated)
- CCNB1 (cyclin B1)
- MAT2A (methionine adenosyltransferase 2A)
- DUSP6 (dual specificity phosphatase 6)
- CDCA4 (cell division cycle associated 4)
- TFPI2 (tissue factor pathway inhibitor 2)
- RND3 (Rho family GTPase 3)
- AREG (amphiregulin)
- EIF5 (eukaryotic translation initiation factor 5)
- DKK1 (dickkopf Wnt signaling pathway inhibitor 1)
- PFKFB3 (6-phosphofructo-2-kinase/fructose-2,6-biphosphatase 3)
- MYC (MYC proto-oncogene, bHLH transcription factor)
- WEE1 (WEE1 G2 checkpoint kinase)
- SRSF5 (serine and arginine rich splicing factor 5)
- CDK5R1 (cyclin dependent kinase 5 regulatory subunit 1)
- SGK1 (serum/glucocorticoid regulated kinase 1)
- CADM1 (cell adhesion molecule 1)
- AURKA (aurora kinase A)
- PHLDA1 (pleckstrin homology like domain family A member 1)
- SOX9 (SRY-box transcription factor 9)
- CDKN1B (cyclin dependent kinase inhibitor 1B)
- FOSL1 (FOS like 1, AP-1 transcription factor subunit)
- HES1 (hes family bHLH transcription factor 1)
- IL1R2 (interleukin 1 receptor type 2)
- BHLHE40 (basic helix-loop-helix family member e40)
- ZFP36L1 (ZFP36 like 1 zinc finger CCCH-type)
- OLFM4 (olfactomedin 4)
- ID1 (inhibitor of DNA binding 1)
- SPRY2 (sprouty RTK signaling antagonist 2)
- HMGCS1 (3-hydroxy-3-methylglutaryl-CoA synthase 1)
- ADM (adrenomedullin)
- IRS2 (insulin receptor substrate 2)
- RIN2 (Ras and Rab interactor 2)
- SLC38A2 (solute carrier family 38 member 2)
- ADRB2 (adrenoceptor beta 2)
- MAFF (MAF bZIP transcription factor F)
- MAFB (MAF bZIP transcription factor B)
- PTX3 (pentraxin 3)
- TIPARP (TCDD inducible poly(ADP-ribose) polymerase)
- SNAI2 (snail family transcriptional repressor 2)
- CDC25A (cell division cycle 25A)
- JUN (Jun proto-oncogene, AP-1 transcription factor subunit)
- ARL4C (ARF like GTPase 4C)
- FZD7 (frizzled class receptor 7)
- RBM15 (RNA binding motif protein 15)
- BMP4 (bone morphogenetic protein 4)
- NET1 (neuroepithelial cell transforming 1)
- RRAS2 (RAS related 2)
- KYNU (kynureninase)
- ZFP36L2 (ZFP36 like 2 zinc finger CCCH-type)
- DUSP4 (dual specificity phosphatase 4)
- CD24 (CD24 molecule)
- CCNF (cyclin F)
- EPHA2 (EPH receptor A2)
- CYP1B1 (cytochrome P450 family 1 subfamily B member 1)
- LDLR (low density lipoprotein receptor)
- CEBPB (CCAAT enhancer binding protein beta)
- NFKBIA (NFKB inhibitor alpha)
- EREG (epiregulin)
- KRT6B (keratin 6B)
- DUSP5 (dual specificity phosphatase 5)
- TBP (TATA-box binding protein)
- NRG1 (neuregulin 1)
- SERPINB2 (serpin family B member 2)
- UAP1 (UDP-N-acetylglucosamine pyrophosphorylase 1)
- DDIT4 (DNA damage inducible transcript 4)
- IER3 (immediate early response 3)
- AHR (aryl hydrocarbon receptor)
- SIK1 (salt inducible kinase 1)
- PFN2 (profilin 2)
- GNAS (GNAS complex locus)
- PTGER4 (prostaglandin E receptor 4)
- DUSP7 (dual specificity phosphatase 7)
- IER5 (immediate early response 5)
- KPNA2 (karyopherin subunit alpha 2)
- MCL1 (MCL1 apoptosis regulator, BCL2 family member)
- PLEKHM1 (pleckstrin homology and RUN domain containing M1)
- ZFAND5 (zinc finger AN1-type containing 5)
